# TNFSF4

Organism: Homo sapiens
Source: Harmonizome dataset LINCS L1000 CMAP CRISPR Knockout Consensus Signatures
Set type: gene perturbation
Association: gene-gene associations by differential expression of gene A following perturbation of gene B
Measurement: gene expression by L1000 assay

tumor necrosis factor (ligand) superfamily, member 4. This gene encodes a cytokine of the tumor necrosis factor (TNF) ligand family. The encoded protein functions in T cell antigen-presenting cell (APC) interactions and mediates adhesion of activated T cells to endothelial cells. Polymorphisms in this gene have been associated with Sjogren's syndrome and systemic lupus erythematosus. Alternative splicing results in multiple transcript variants. [provided by RefSeq, Jul 2014] (NCBI Entrez Gene Database, 7292)

Increased expression (247):
KRT7, KRT19, SLC38A1, SLPI, AMIGO2, PEG10, CXCL10, PLK2, GADD45A, LIMCH1, H1-2, S100A8, LCN2, CXCL9, TACSTD2, CTNND1, PTK2B, GPRC5A, CXCL13, HTRA1, ATF3, SEMA3C, SNAI2, GNAS, LBH,
HSPA1A, NXN, INAVA, TNFSF10, FTH1, ANO10, FOLR1, ENC1, CITED2, INHBA, AKR1B1, CTSD, IPO13, HMOX1, CPM, HSPA6, TFRC, SMAD7, ASS1, C21orf91, TUFT1, TIMP3, CHI3L1, TPM4, S100A2,
STK26, PERP, H2AC8, ID3, MPC2, TPSAB1, GPNMB, CEACAM6, TFPI2, GLS, CXCL11, MICAL2, PLAAT3, CYP4B1, IFI44L, ANXA3, EZR, MAGEA3, PRSS8, TAX1BP3, CST6, H2BC5, LAPTM4B, IER5, PHLDA2,
HDAC9, POSTN, KRT8, LTF, EVI2A, CHIC2, MARCHF6, RNF19B, EPCAM, PLBD1, DSP, GAS6, NVL, ID1, CLDN4, HSPH1, PON3, SCPEP1, S100A9, NOTCH1, EXT1, BIK, KLF5, NPC1, ZNF394,
PLAAT4, PDXK, PLAU, PIK3CA, IFIT1, CDKN1A, TUBA4A, DNMT3A, PTN, PMP22, BRD4, IFRD1, KRT18, POU2AF1, PHACTR2, SC5D, ACTN1, AZGP1, DENND1B, SPATS2L, GALNT3, ZNF117, BTG3, FN1, CCNG2,
PGGHG, KCTD5, TGFB1, DEPTOR, MAP9, RSAD2, NUPR1, C1QA, TPST2, LITAF, DNAJA1, ACTN4, WWC1, APOC1, KPNA4, ELF4, CCNE1, JUNB, CEACAM8, IFNAR1, MYC, TRIP6, NEAT1, HSPB1, ISG15,
KRT14, ST18, KRT17, H2BC12, ARHGEF18, AGAP1, CTSH, ITGAM, WSB1, S100P, TES, SORT1, HK2, COL9A2, PUF60, SOX4, PFKP, STAM, CEBPG, INHBB, COL16A1, CSTA, CAMP, MEST, GNA11,
TNFRSF12A, ABCG1, CD9, LIMK2, PELO, HLA-DQA1, BEX4, NFKBIB, CHORDC1, CRISP3, SFRP4, CEL, CD37, PTGER4, SGCE, ADGRF5, ATP6V1C1, CRK, MMP8, SCNN1A, H2AC6, ZNF91, CCNA2, FGL2, HPCAL1,
ZNF195, NAXD, TRAPPC6A, SLC1A3, SH3GLB2, SLC31A2, PLAAT1, GBP1, GRAMD2B, TRAM1, FRS2, KLHL24, RYBP, KDM6B, PTPRC, ZBTB10, ZNF43, BAMBI, MIR22HG, SHC1, GGT1, YAP1, KCNS3, RALA, CSRP2,
TOX3, CRYAB, CLEC7A, SOWAHC, VPS37B, FOS, SQSTM1, WTAP, FOSB, CP, PLEKHM1, SMURF2, IRF1, EGR1, EPHX1, TNS3, OSBPL10, DACT1, ZNF331, LRRC1, LRPAP1, KLK5

Decreased expression (250):
GAPDH, TFF1, TFF3, USP7, NTS, TNC, CXCL6, CPS1, IGFBP2, SMC1A, ECI2, OLFM1, CD40, EEF1A2, ALDH1A2, NPY1R, ALDH1A1, GSTA4, CEACAM5, SNCA, CD36, CYP3A5, SERPINE2, AGTR1, HOXC6,
PCSK1, STEAP1, FABP1, CHEK2, AKAP7, NRN1, SRPX, HBB, DES, MBD1, PIP4K2B, CDCA4, ATP1A1, NES, SORBS1, IMPDH2, PPBP, DDX11, CXCL5, PRKCA, PLK1, XPO7, MTUS1, DEFB4A, LOC730101,
TXNIP, AGT, ALDOC, TFPI, SYBU, PCGF2, GPC3, RUVBL1, CYP2C9, AQP1, UGT2B15, SERPINB6, CYP2C18, BEX1, NOVA1, PLA2G2A, CDCA3, NUCKS1, RDH11, CLU, MYH10, THYN1, PRPH, CALML3, NID1,
KIF20A, MMRN1, HADHA, TDP1, CCNF, ADGRG6, ATP5MC2, MAOB, IGFBP5, LANCL1, EIF4EBP1, NR2F2, NAT1, HAL, NCAPD3, PLSCR4, POLE2, UGT2B28, LGALS4, GSTA1, PTPRZ1, GRIA2, EDNRB, CNDP2, NEIL3,
DPYSL3, PCYOX1L, PRDX2, SERPINB4, PLTP, ACKR1, PF4, SERPINB3, ASF1B, NUP93, LIG1, SERPINA1, RNASEH2A, CNOT4, ICMT, MAB21L2, DCXR, WNT5A, HYOU1, UBR7, TNKS, CXCL14, EPHB2, NQO2, GLYAT,
CDH2, F12, DMD, KIF1B, DLGAP5, R3HDM2, ANP32E, MCCC2, ACVR1B, CENPE, SORD, GMDS, SPINK5, SPRR2B, PIK3C2B, PRUNE2, EIF4B, ENO2, GBA3, GRHPR, UQCRC2, G6PC1, GRAMD1C, TMPRSS11D, ASPM,
TIMP4, RBBP4, GIPC2, EP400, ASH2L, RPS6KA1, TAF15, TCTN2, TCIM, HELLS, SPC25, CBR3, PCCA, SLC17A1, CYP3A4, MEN1, CARMIL1, LONP2, SEMA4G, TCN1, ZC3H4, ACAT2, ALDH9A1, ALDOB, LYVE1,
DNASE1L3, SACS, GREB1, LRRN3, BDH2, HMG20B, FTO, LY6D, ADH1C, C7, RBM8A, HNRNPA3, PDZK1, BMP6, BPIFA1, PRKAR1A, VPS35, CPOX, NME4, CNR1, OXTR, ESD, OPHN1, PBX1, MRPS18B,
SLC25A15, DDB2, GOLPH3L, KRCC1, CD93, TYRP1, ADAM28, ARHGAP19, UNC119B, GLCE, ZW10, RPS25, PDIA3, PSAT1, SORBS3, MUC2, TAL1, DEFA6, USH1C, HEATR1, PTCH1, TM4SF4, ATP10B, NTRK2, KRT13,
WDTC1, UNG, ABCA8, AMACR, GAD1, KIF20B, FOXJ2, GSTT1, PPIB, CALML4, DPH5, SPRR3, SLC27A2, CYP3A7, CHRNA3, KCTD3, MAP2K5, ANXA6, UGT2B4, ALDH5A1, MIA, SMARCC1, CIRBP, STATH, MAP2K6

Link: https://ncbi.nlm.nih.gov/gene/7292
